Set: AA-07-BW60_1uM
Species: Homo sapiens
Database: Harmonizome dataset NIBR DRUG-seq U2OS MoA Box Gene Expression Profiles
Description: Dose=1uM, Moclobemide, MAO-A Inhibitors targeting MAOA (Novartis, 4235)
Link: https://pubchem.ncbi.nlm.nih.gov/compound/4235
Set type: drug perturbation
Association: gene-drug perturbation associations by differential expression of gene following drug perturbation
Measurement: gene expression by RNA-seq

Increased expression (3):
TIMM8B, RPS28, SRMS

Decreased expression (2):
MBLAC1, HINFP
